Organism: Homo sapiens
Source: Harmonizome dataset Carcinogenome Chemical Perturbation Carcinogenicity Signatures
Set type: small molecule perturbation
Association: gene-small molecule perturbation associations by differential expression of gene following small molecule perturbation
Measurement: gene expression by L1000 assay

Increased expression (30):
MAP7 MYLK CIAO3 LPAR2 RPP38 ABHD4 MICALL1 STAP2 CXCR4 NUDT9 NR1H2 HERC6 FCHO1 SNAP25 CRTAP SFTPB PRR15L KIF20A SOCS2 ATP13A1 GDPD5 MAP3K4 GPATCH8 ZNF589 VGLL4
BMP4 SH3GL1 ETV4 AMACR ITGAV

Decreased expression (18):
HERPUD1, LDHD, IARS2, OXA1L, NGRN, ST6GALNAC2, SLC7A5, CDC20, PKIG, ZNF586, IDH1, CCNB2, TOPBP1, PLEKHJ1, HMG20B, NDUFA10, GSDMB, CXCL2

Set: CRCGN009_HEPG2_24H:C04
tetrakis(hydroxymethyl)phos-phonium chloride 5.03 um perturbation at 24 h in HEPG2 (Carcinogenome)
